Organism: Homo sapiens
Source: Enrichr library LINCS L1000 Chem Pert Consensus Sigs
Set type: genes differentially expressed after treatment with a drug or compound
Resource: https://maayanlab.cloud/sigcom-lincs/#/Download

Up-regulated or higher (248):
ABCB6 ABCC4 ABCG2 ABLIM1 ACOX2 ACTC1 ACVR1B ADGRL1 ADM AKAP12 AKR1B10 ALDH1A1 ALDH3A1 ALOX5AP AMIGO2 ANXA1 API5 APOC1 AQP3 ASRGL1 ATF5 ATP6V1D AXL BAD BAG2
BATF3 BAZ1A BIN1 BUB1 C1QB C1R C1S C3 CA10 CASP4 CCT5 CD14 CD320 CD37 CD44 CDC42 CDC45 CDH2 CEP55 CFB CFI CHEK2 CHI3L2 CIAPIN1 CKS1B
CKS2 COBL COL1A2 COL5A2 COMMD3 CP CRABP2 CRYM CSRP1 CSTF3 CTPS1 CTSL CTSZ CUX1 CX3CR1 CXCL5 CXCL8 CYB5R2 CYP1B1 DCK DDX3Y DEFB1 DIO2 DNAJB1 DRC9
DTL DUSP1 DUSP2 DUSP5 EAPP EFNA1 EGR1 EIF1AY ENDOG EPB41L2 FAIM2 FBXO3 FTH1 GAL GALNT12 GALNT14 GDI2 GMFB GOLM1 GPRC5A GRIK2 GTPBP8 HABP2 HMGCS1 HSD11B1
HSPA2 HSPA8 HTATIP2 IFITM1 IFITM2 IFITM3 IGFBP6 IKBKE INTS8 IPO7 IRF8 JPT1 JUNB KCTD12 KDM5D KIF20A KLHDC2 KMO KRT18 KRT7 KRT8 LBH LGALS9 LPCAT1 LTBP3
LTF MAGEA6 MAGEB2 MAPK1IP1L MCM6 MIA3 MMP10 MMP15 MMP3 MMP7 MOCOS MPZL2 MRPL48 MRPS16 MRPS2 MSH6 MT1M NAB1 NDNF NDUFA8 NEFH NELL2 NID2 NINJ1 NRCAM
NRIP3 NUP85 NVL OLR1 OSR2 P3H2 PAEP PAGE4 PAPSS2 PBK PDZK1IP1 PFDN4 PGAM1 PI3 PITX1 PLBD1 PLEKHF2 PLPPR1 PMP22 POLE2 POLR2I PPFIBP2 PRL PRODH PRPF19
PSAP PSMA1 PSMD5 RACGAP1 RAD1 RBM3 RBPMS RGCC RGS10 RGS13 RHOB RIN2 RNH1 RPS4Y1 RRM1 RRM2 S100A11 S100A9 SATB2 SCN3A SEMA3A SET SFPQ SFTPC SGMS1
SLC1A1 SLC1A3 SLC22A4 SLC27A3 SLC38A6 SLN SNX10 SOSTDC1 SOWAHC SP3 SPON1 SPTLC1 SSX1 STEAP3 STK32B SUV39H1 SYNGR3 TBC1D31 TCIM TENM1 TEX10 TFPI TGFBI TMEM132A TMEM267
TMEM45A TMEM9B TNFAIP8 TNFRSF11B TOP2A TRIM14 TRIP13 TRIP6 TSC22D1 TSPAN12 TSPAN5 TUBB TWF1 TXN TXNDC9 UBE3C UEVLD UTP18 VOPP1 WNT5A YWHAH ZMYM2 ZNF721

Down-regulated or lower (243):
FNTA LPXN PMEL LDOC1 TM7SF2 TMEM230 ATF4 CSRP2 MKNK2 GPC3 GNAS DUOX2 SLC19A2 RBP4 DUSP22 BMP2 TNS1 GSTK1 FKBP1A STUB1 PDGFD MPO COPS8 ALDOB ANXA10
NTAN1 GALNT3 BANK1 IGLL1 CDKN1A LRRC17 DDIT4 GAS1 PCYOX1L SRP14 ADD3 TCN1 OMD GOLGA8A CCL11 MUC5AC CYBRD1 SPARC SNX11 SERF2 TOMM34 GREM1 MLPH GNA15 RRAGD
TSC22D3 SNAP23 ENPP4 PSCA CLGN SFRP1 NGRN SRPX CHRNA3 TRPV2 PPP3CA FADS2 SORL1 RNF167 CXCL14 AREG KLK1 GPX3 XPNPEP1 IFI6 ICAM2 PDLIM4 ATRAID AMZ2 PNRC1
SEC14L1 GUCY1A1 CHMP4A ID1 GTPBP2 NPIPA1 ERG HMOX1 DHRS2 CYTL1 RNF144A ANKS1A EIF2S3 SLAMF7 TIMP3 TUBB2B THAP11 TNFRSF10B EHF VIM ASAP2 TPBG PDIA3 CHP1 PHLDA1
AOC1 IFRD2 PER1 ELF5 COL4A5 JCHAIN ITGA6 ANGPTL2 DKK3 ALDH6A1 CALCOCO1 ADIRF CHST11 FKBP1B TPP1 HEXB LUM SELENOP TXNIP PLIN2 NFATC3 PJA1 GPM6B PSMD10 LGALS1
DKK1 MYH10 DVL3 PCP4 ANXA3 SLC39A4 ASPN MYO1D MARCKSL1 THBS1 RGS5 CHAC1 CD74 GTF3A AUTS2 AAMDC MAP1LC3B CHPT1 ARMCX1 GCH1 TAC1 PLS3 FABP4 TBC1D16 APOLD1
ZDHHC6 PLVAP METTL22 UBQLN2 VEGFC SCAND1 NDE1 PDZRN3 OLFM4 PTP4A1 ADRA2A DACH1 YBX1 POU2AF1 ZBTB18 CPNE1 TUBB6 DAAM2 ENGASE PRR7 OGT TFF1 CPA3 NPDC1 USP36
PAN2 BDH2 PARP8 ATG4B IKZF1 DDR2 IDS PRNP SLCO4A1 TOB1 ABAT SRPRA SLC20A1 VNN1 SURF1 SERPINI1 LAMP5 TGFBR2 NUTF2 RRBP1 PHYH ERGIC3 TMEM164 RAB38 CLIC3
ECHS1 WIPI1 TMT1A NPY ZMYND8 LDHB SORT1 SNAI2 ACKR3 RGS4 SLC75A1 PRSS3 TENT5A STAB1 RFNG ADH1B ARG2 GEM GHR GOLGA8H PLAT DNAJA3 UTRN SMC1A ACAT2
APOL1 ARF3 GULP1 CYFIP2 RGL2 MXI1 MAB21L2 CXCL12 MAGED1 CD9 BEX1 STT3A TJP2 CD36 CDH1 EIF5A SH3BGRL3 SOBP

Gene set: Cyclopenthiazide
